Set: CPC014 VCAP 24H-BRD-U64289953-10.0
Species: Homo sapiens
Database: Enrichr library LINCS L1000 Chem Pert
Set type: genes differentially expressed after treatment with a drug or compound
Resource: https://clue.io/

Up-regulated or higher (57):
ASAP2, AMOT, NOX4, QKI, PPP1R14B, ATP5PF, RNASEH2A, CDK2, CBFA2T2, NOTCH1, CIZ1, GNB5, RB1, DPT, CD4, EI24, RTN3, PLXNB1, TAF1A, AASS, SKP1, NEU2, HTR2C, SLC30A10, TAX1BP1,
CRTAP, L1CAM, HSPA1L, LMF2, IDH2, NRG1, PLSCR2, IFNGR1, ALDH3A2, APOE, EP400, CA12, ACKR4, PRRC2C, HTR3A, NAXD, CTNNA1, PYY, CHRDL1, CLPX, GMNN, RIMS2, LHFPL6, DDB2, HAB1,
ARHGAP28, WASHC3, CLTA, RAD50, FZR1, SLC29A1, NRP2

Down-regulated or lower (27):
HNRNPH2 CCDC33 ADAMTS7 GCG MISP EED EPRS1 CALM1 ARF4 DMAC2 CCL5 NALF2 DCP1A IKBKB CCDC40 BLOC1S1 CENPM FOXG1 H3C11 ADRB2 ATP6V1D TPD52L2 SHB CD47 CASP3
PROS1 CSH1
